Organism: Homo sapiens
Source: Harmonizome dataset RummaGEO Gene Perturbation Signatures
Set type: gene perturbation
Association: gene-gene perturbation associations by differential expression of genes across RNA-seq samples from NCBI GEO
Measurement: gene expression by RNA-seq

Increased expression (873):
EZR NDRG1 SNRPA EIF4B MARK4 SHMT2 TYRO3 ZNF706 NID1 SIDT2 FDFT1 TBL1X RPS25 PDZD7 SH2B3 ID4 AHCYL1 TBC1D25 PFKM PLBD2 CRAT PIF1 ZBTB3 TUBB SLC27A1
ALX4 GID4 BRAT1 MED25 MAPKAPK3 APRT NAT9 FBRS RECQL4 RRAS OR2T7 EPHA5 SIGIRR PRKCA NTAN1 UST LOXL2 PTPRA ASIC1 PPP1R16B TRAF7 MOSPD3 ACBD4 CCNI RPL22L1
CTNNBIP1 DERL1 ZNF740 HMGA1 RAD23A TRIM47 COL6A2 RNF138 GALNT12 UBE4B SLC25A39 SHISA2 TUBGCP2 MAF1 IDH3G EFHD2 H1-10 EIF2AK1 RFNG CFAP119 PTP4A3 OXLD1 B4GALNT4 ANKRD13A CCND3
MUS81 DLX1 STK32C PFKFB3 TAFAZZIN MAP4 CHTF8 RHOB RAB11FIP4 ASL PTK7 POLR1E MED15 INAFM2 TYSND1 STK16 SH3GLB2 JUND CAMKK2 NAGA MMS19 PXDN SAPCD2 CTXN1 ABHD17A
ANTKMT SGSH EIF3H ATG2A RPL3 ZFR2 ILF3 PCED1A NIT1 PDK2 DALRD3 LRRC61 RNF122 NAGLU SFTPA2 DPM3 FGFR3 OCEL1 VPS26B PGAP6 LRP11 ATP13A2 CA2 PIGQ BCAM
EPHA8 AK1 JUN LDLR ZMYND19 DGAT1 CNTROB NUCKS1 CCND2 DENND3 KREMEN2 BCKDK ANAPC15 PDLIM1 ESRRA NATD1 ULK3 THAP4 AP1B1 ZFTA RAVER1 ODF2 IDH2 SLC25A5 ERBB2
LMBR1L EGFL7 TCFL5 SCYL1 LDOC1 MAPK12 CA8 FLII COL6A1 MSMO1 MMP15 PDPR GINS4 PPP4C HLA-DQB2 HOMER2 FBXL19 SFI1 RNF130 CNIH1 TELO2 CHST2 TEAD4 SPTB SEPTIN5
CDCA5 MAPT TBCA TSTD1 TBL3 H2AZ2 NECAB3 TRPM4 MEAK7 STARD4 TTC7B IFT140 EEF2K CDK16 SPDYC STX2 HSD11B2 EEF1D AP3D1 SLC25A29 ACAD10 FKBP10 HDAC3 INSIG1 GART
BCL9L PHYKPL TANK CDK9 DRC4 SPC24 AIF1L ITPR1 SPTAN1 PFN2 PPM1J FAM234A RNF126 ADRA2C RTN2 EML2 SHISA8 ADAM19 UNC13B CILP2 PTPRF GCDH MAFK TONSL MTHFD2
TBCD SGSM3 TBKBP1 PLEKHJ1 SNRNP70 NUDT4 TUBB4A WDR45B PTPRK LRP3 EML3 LAMTOR4 ADCY6 GADD45B COTL1 WSB2 ZFPL1 PNPLA2 ALDH5A1 EXD3 PIP4K2A ACADVL HAND1 CPT1C SLC38A3
SMARCA4 COQ8B MOGS MAGI1 ARFRP1 AACS NPTXR SLC37A4 LOC102724023 PPOX RHOF TUBGCP6 LLGL2 UBL4A SELENBP1 STRN4 SSBP3 TLN1 CKAP4 ENTREP3 RAB3D IGSF3 STAT5B SLC38A1 NFKBIL1
FANCG CTNNA1 SINHCAF SYNGR3 HMGB3 ATP5F1A SEMA3G MLLT6 IL17RD CCDC61 ARSA GAS1 RUNDC3B ZNF703 LGMN CTBP1 PEX5 PPP2R3B APLP2 TKFC FHIP2B POLL CLCN7 SEC14L3 ID2
FAAP100 C8orf82 TEDC1 WASF3 PABPC1 CAND2 GNG7 KIF20B OBSL1 NFE2L1 PCK2 PRKCD RGMB PLXNA1 PGAP3 LMOD1 IL27RA SLC33A2 UNC5C DNPH1 ABHD14B GIPC1 MAD2L2 TSLIG3A CHTF18
HDAC11 FANCE PTPRU ECEL1 ATRN RNASEH2A NEURL4 UBXN6 ACAA1 LETMD1 TSC22D3 FAM117A SSBP4 GAMT AP2B1 ZDHHC8 MYH14 NIPSNAP1 AMOT RAB40C GNAL PRX ATP9A ITPKC SDHB
AKT2 SAMD11 TNFRSF13B RBPMS2 SLC2A7 CNPPD1 ACADS SLC25A1 GTF3A TMEM9 ID1 SLC16A2 TRABD PDXK PTRH1 CPOX ITM2C PLEKHG4 GPSM1 PYCR1 PLCD3 RABL6 LRIG3 BTBD2 NR2F2
ADAM15 WDR55 MLLT11 GAA LRATD2 CACNB3 CACNA1H TTL CALU MORF4L1 QSOX1 WIZ MYO1E CCNDBP1 B4GAT1 TRMT2A PRR36 NR2F6 AKT1 AKR1A1 SLC25A23 ALDH1A2 MVB12A TJP3 ABCB6
POLR1D GATD3 FZD7 IGSF8 METAP1 LMO4 GRID1 FURIN CITED1 HPCAL1 FAM131C METRN CYB5R3 ICAM5 BAIAP3 CERS2 HNRNPL PI4KA KCNH8 GUSB PROSER2 ABCC1 CEP170B EPOP PAQR4
RGS10 TIMP3 LASP1 ITGA5 NKD2 ANKS1A BRI3BP HAGHL URI1 NELFB CKS2 CITED2 DPAGT1 ULK1 PTPN18 ERP29 LMNB2 PCSK6 MIEN1 SMAP2 RBBP7 FSCN1 RNASET2 INF2 DENND1C
UBC SCD MVD NOTCH3 PALD1 DIPK1B ESPL1 CES2 SNX22 UQCRC2 GALNT2 SLC11A2 PITPNM1 PLCXD1 CALCOCO1 TMED4 RMI2 MYADM STARD3 DPY30 KIF2C TMED3 DNASE2 ANXA5 STC2
KIF12 SLC25A6 BASP1 DDX23 ETNK2 INTS1 FGFR4 PAPSS2 TGFB1 SYNPO DNM2 ABCA2 FZD2 MXD4 VAT1 FMNL1 RAB11FIP3 NPHP4 MCM5 MAN2A2 SNX7 MIMS2 NPTX2 DCAF11 RGL2
MYO1D TNNT1 FBLIM1 CDCA7L LZTR1 PRKCZ SLC27A5 TSPO NRN1 CDT1 MKNK2 QARS1 NPAS1 MECR KLHL36 BOD1 ANKH FECH EMC1 SOX4 DPYD FBLN2 SERGEF NSMF PMM1
SDHAF1 PLCB3 CPSF1 WWC1 DNAJC4 DDB1 UCP2 PLAT SORD MID1IP1 PRC1 PARP1 MAP7D2 COPS8 ILK HNRNPUL1 STUB1 MAP2K7 RTKN USH1C AWAT1 RFX5 RTN3 ACE AHCY
DHX40 FGFRL1 FDPS NAT14 LPCAT3 GPC4 PTPN1 EEF1A1 GTPBP3 NAA80 CRLF1 CHMP2A SLC2A4RG JMJD8 TBC1D16 GEMIN8 WDR24 GABARAPL1 PHKA2 HDAC5 ACR LTBP4 R3HDM4 NHERF2 EVL
GPX4 SPHK1 GLUL MCAM CHRD SEPTIN3 WDR41 KIF1A RPS6KA2 CYB561D2 PGM1 MIB2 CD99L2 ASNS CTDSPL PKN3 SH2B2 GRK2 EIF4EBP1 ISYNA1 SCRN1 PHETA1 PLCD1 RPUSD3 DENND10
EEF2 PHLDA2 HDGFL2 SLC6A6 PPDPF ADD1 NINJ1 HMG20B C1QL4 SDC3 LRRC45 ATP5PB SLC44A2 MTA1 CKB GTF2E2 RTL10 DEPP1 AP2A1 PGLS COX7A2L TUBB2B NXN GALT RAB11FIP1
HES6 IDH1 GRB10 DHCR7 ZNF395 LMF2 SQLE TRIM65 MRPS5 ALDH7A1 CD151 THRA ANXA6 TOX2 PA2G4 JAM3 SLC43A1 HES4 PDE9A RAB40B PCSK1N STK25 PLXND1 DLX2 DDIT4
NPM3 MLEC BPHL FNDC10 SREBF2 DGKQ ZCCHC24 SYT5 OAF CARHSP1 PKN1 KCNG1 LCMT1 RSAD1 CLIP2 NDFIP2 MRC2 TSPAN14 TCF7 MAPK14 AARS1 SF3A2 CAMK2G SEPTIN9 CREBL2
ANO8 PLPPR3 APOBEC3D SKIC2 TMCO6 HABP4 SLC50A1 TSPYL1 DNMT3B COL4A2 HEXD SCRN2 CDKN2D PIM2 DYNC1H1 NPTX1 DDX59 MYCL NAT8 BHMT MELTF PLEKHG5 ERMP1 ING5 BMP7
LONP1 LLGL1 MYRF TRPV4 PRPF31 ZC4H2 KATNB1 BLOC1S1 CYFIP1 CAMTA2 ZNF581 PLD2 HADHB DVL1 EIF1 VKORC1L1 SEMA3F SLC22A17 QPCTL TTYH3 ACLY DHRS11 RIPK4 BMP6 KMT5C
GINS2 SLC13A3 FAHD2A ELFN1 ADA FAM43B CAMK2B MIIP TMEM41A SELENOW STARD7 RHOT2 ARHGDIG VMP1 ENTR1 COASY SLC29A4 RTL8C LOC102724560 SLC47A1 SLIT2 GALK1 KCNQ2 ZCCHC12 PACSIN3
MYC YIPF2 FAM219B CNOT3 UBE2D3 HIP1R POMGNT1 FLNB NFKB2 ARRDC1 CPNE1 NCKIPSD PLPPR2 BRD2 NCOA3 HAUS4 TMC6 CTU2 SRFBP1 SMIM29 C3orf80 EIF2B3 SRC MATK DVL2
IL17RC QPRT PPFIA3 AKR7A2 SSH3 RABAC1 P3H4 ACY1 AP1M1 NTN1 SETDB1 FKBP1A PPCDC SFXN1 GBA2 IGFBP5 PROCR PLCG1 DNAAF3 CRELD1 LMBR1 RANGAP1 A4GALT SMIM14 ASS1
CEP131 ROGDI FCHO1 HGH1 ATXN2L CAMTA1 USP25 DHTKD1 WDR38 PPP1R35 PIEZO1 YARS1 FBXW5 ADAMTS1 H2AX MNX1 NME3 TIMMDC1 TMEM129 PDLIM7 G3BP2 COQ8A AMPD2 SBNO2 MARCKSL1
GFPT2 PIGS CYB561A3 TXNDC12 POLD1 TMEM231 HDAC6 SNTA1 MORF4L2 WBP2 ASMTL HSD11B1L OGDHL JPH1 TRAPPC6A PORCN ADGRG2 NADK PALM ERCC2 HMOX2 DEPTOR TUBB2A ARPC1B CAVIN1
SMYD3 ATP1A3 DHPS PRSS12 APEH ZDHHC24 ARL6IP4 ZNF511 POLGARF PHKG2 LRRC20 TYK2 ZBTB34 FKBP1B TP53I11 ZNF598 SEMA7A TMEM120B ITGA9 LINC02762 ABHD16A GATD1 HSD17B8

Decreased expression (1337):
MRPL40, MTRR, CNRIP1, ZNF813, HRH4, PCNX2, DCP1B, ARL8B, CPEB1, UBE2V2, GTF2I, CBX6, ZNF75A, GPRASP2, SLC9D1, CLHC1, LRR1, RBM39, TRA2B, WAPL, IKBIP, TRIM26, ANPEP, ORC5, PLRG1,
TGM4, EHBP1, POLR3C, UFD1, ZCCHC8, AADAT, FBXO4, LGALS8, STT3A, PRIM2, YTHDF2, RMP64, PPP2R1B, DSC3, ECHDC1, BARD1, RAB5A, XPA, COPS4, SLC1A3, TRMT61B, LRCH3, EXOSC10, KLHL42, TMEM39A,
SLC30A1, SETSIP, DCTN5, RBP7, CAPZA2, UBXN8, ETS1, GLRX2, RAD23B, AKAP11, C1orf52, ZNF770, ZCCHC10, PCDH7, TMEM168, ERCC4, ZNF556, GEMIN6, COPS3, RAP2B, SLCO2B1, DPH3, HS6ST2, CEP15, CLEC1B,
SLC39A6, G3BP1, GOSR1, GPR19, PTCD2, CCP110, ELF3, CDCA2, MIPEP, NUSAP1, TMEM79, EEF1E1, CLN6, ZNF425, EID2, TOR1AIP1, ARL14, CACYBP, CYP24A1, MEF2A, PCTP, CASK, CAB39, CCSER1, EDA2R,
LTV1, MAEL, VPS25, SPATA2, POGK, TBP, SAXO6, BAG2, YME1L1, SZT2, CXCL5, SCCPDH, LGALSL, PAXIP1, STRN3, ZNF883, CYBRD1, OR2H2, DNAJA2, ZC3HAV1, TRAM1, POMP, ANKRD11, RANBP10, SLC44A5,
NPAT, COX11, SAP30L, ZNF385A, PLB1, HSPB8, PIGU, ARL4C, TRIM44, UBP1, RFC4, ZC3H4, SENP1, PABPC4L, MMACHC, SCN3B, NECTIN4, KLKB1, SF3B1, RBM6, PFDN1, CHEK2, EIF4E, GOLGA1, MOCS3,
MYNN, ACTC1, EXOSC8, EXOG, NDC80, FAABTP, KDM5A, INPP5D, NOL11, RPAP2, ZNF143, GMNN, AMZ2, YTHDC1, NOM1, DCAF13, COX10, S1PR3, MTO1, BCCIP, RASSF3, AMY2B, SEC62, CCDC50, CCNK,
METTL18, RAPH1, GLRX3, IFI16, LONRF1, KIF3B, MAPRE1, PARP2, ZNG1A, RC3H1, PSMD10, TLK2, ELOA, PPP1R12B, ASH1L, SPINK5, TIAM1, ZNF561, RAPGEF2, FKRP, FNDC3B, ZNF250, BMAL1, MTERF3, TMEM220,
TEX10, SIK3, GABPB1, COL7A1, HEXIM1, HAPSTR1, ATP6V1G1, PDGFRA, ELL, RELCH, GPR158, TRIM33, TBC1D20, ALG8, STK4, CERT1, ACTA1, NACC2, DDX27, RAB1A, GSK3B, CACUL1, SPTSSA, ZNF266, HECTD1,
MTPAP, CCDC158, CEP95, PRDM11, PGBD4, RAB22A, SATB2, IGDCC4, PLA2G1B, ZMYND11, SMIM13, ZFPM1, DNAI3, RANBP17, RAB10, BTN2A1, SLC10A7, SRPRB, NKRF, ABHD10, NSMCE3, TMEM45A, TMEM209, LATS1, EPB41L4B,
CCDC59, TMX1, PSMD12, FAM13B, RBM22, SERPINE1, PAX5, EIF2AK3, GZMM, ZBTB4, TMEM11, MAP3K1, RGS22, CASP8, ARMCX5-GPRASP2, RAMAC, ZNF337, RPRD1A, FOXP1, PSMC1, PATL1, DNAJC16, TRIM14, ANK1, PJA2,
DERL2, CTNNA2, USP40, TRIM6-TRIM34, AEN, MKLN1, PAFAH2, SOCS5, SHCBP1, RBM5, WDR73, FAM91A1, HSPB2, AXL, FBXW7, SLC4A8, BRMS1L, TRRAP, SLC36A1, RARS1, CEP164, BLOC1S2, SETMAR, PHLDA3, SFR1,
MTF2, ACTA2, ZNF329, INKA2, NSRP1, COL6A3, LRP12, BPGM, DPEP2, CCDC90B, LONP2, GGNBP2, GTF3C4, CDKN2AIP, CAV1, SLC2A10, METTL6, CMTR2, SCAF4, ERAP1, SMCR8, SGCB, WDR43, VN1R1, DYNLL1,
LRRC37B, SRSF10, ECD, DSE, LONRF2, TLE4, MEX3C, RIMS2, DDX5, CEMIP2, ELP4, NBPF14, PPP2R2A, MRPS11, ASAP1, NUP153, MTTP, PPP6C, ADGRE1, HIF1AN, HSPA8, ZNG1E, GRAMD2B, CRB1, GABRB3,
MRPL39, RAB18, LEAP2, UBFD1, RSL1D1, NRK, NFATC2IP, TIMM21, ZNG1C, PERM1, GTF2E1, C8orf48, RPS27L, DDC, SERPINA1, LYSMD3, MTREX, CD109, AMER1, GLCE, SMG8, NKAP, USP38, MRPL9, NOL7,
LIF, EED, ZKSCAN8, HMGN1, PERP, CDK13, SHOC2, OGT, RNF25, CEP97, IFT70B, RIC3, ZSCAN12, CALR3, EP300, TRAM2, ATAD3B, THNSL1, RIC1, VPS45, TRMT1L, POLR1F, WFIKKN2, SORBS1, POLH,
ANKFY1, WEE1, SAFB2, AKAP3, COPS5, SLITRK1, NEK11, NOL9, SELENOF, SCRN3, ISOC1, GZF1, SPTLC1, AVIL, MEAF6, SRRM2, PNO1, CSGALNACT2, MCM10, CHAC2, CDK5RAP2, ZNF302, CDC37L1, PMCH, LZIC,
PTCD3, UTP20, MXRA5, ZNF594, MYEF2, C14orf39, DIDO1, DR1, UBE2A, SFPQ, CDC25A, PRRC2C, PPFIA2, ARID1B, MYOCD, NBPF20, USP36, ZBTB49, SAMD9L, IFNAR2, MED23, TIPARP, PTPN21, MAML1, GIGYF2,
PLXNB3, AVEN, SAMHD1, NEMP1, PRPF39, PIN4, VEZT, S100PBP, FANCI, MAP4K4, TAPT1, MAB21L3, ARK2N, SON, ZNF471, FRMPD2, BMPER, TP53RK, MRPS22, MTMR9, ELOF1, NBPF19, TMEM245, ZNF350, PLAGL1,
PARP6, NR4A3, MYT1, HHLA2, DDX6, PBDC1, RAD18, PRR22, FPGT-TNNI3K, LCE1E, ZNF530, EXOSC3, WDR72, C11orf58, FGA, NRP1, DYRK1A, FBXO28, UTP18, CLDN9, SAAL1, MUC19, NEB, ZBED3, PPP2CA,
ST7L, TRIAP1, ALG9, METTL14, MRPL47, MED17, TMEM237, FFAR2, NCOA6, NBPF12, HSPH1, FAM204A, SEC23IP, SPATS2L, CLDN15, ATP13A1, SPART, VPS54, PYGM, NQO1, MLH1, UCN2, RXYLT1, SLC9A8, TCEAL2,
PYGO1, NDUFAB1, AGFG1, METAP1D, NFRKB, ASTE1, EIF2AK4, RAB3GAP1, KIFBP, GP5, CCDC150, DNAJB11, CUX1, CEP152, TMED2, ITPRIPL2, RNFT1, DNAJC9, NFATC3, MAT2A, ATL2, DYRK3, GOLM1, PIAS2, PRDM2,
RNASEH2B, INA, JAK2, DLG5, ORMDL1, MYPN, MCU, MMP25, GDF15, BMS1, DENND4A, CCDC138, RPP40, CYP2U1, KCTD18, GFPT1, ZNF320, UHMK1, BCAS2, SCAF8, FIRRM, SLC35F5, CD34, SESN1, EPCAM,
HSPA5, TMSB4X, SNRPB2, ZNF274, ZNF461, TMEM9B, AHCTF1, MED13L, TTLL10, HSD17B7, MAU2, CABYR, UTP15, TOM1L1, C4A, ZCCHC3, KCNC1, YAE1, BCDIN3D, CCDC43, UBR4, MON2, PICALM, DIS3L, GLMN,
RNF14, CELSR3, MAP3K20, PUS3, GTF2H1, UMPS, FIP1L1, ZCCHC4, XPC, BTG2, DOCK3, POLR2B, NVL, PRPS1L1, DBR1, ABHD5, POU2AF1, ZNF761, MED21, LCA5L, WDR75, PPWD1, TMEM184C, SPATA18, UBE4A,
MSANTD3, ZNF304, CHGB, PTBP2, PKNOX1, ZDHHC13, MSANTD4, TCF12, DNAJC13, ZFHX4, SART3, UBR5, CC2D2A, FYCO1, EIF2A, RBBP5, ENTPD4, NUMB, CFAP251, INO80, BAZ1B, NDUFB5, SLIRP, TMEM131, DCBLD2,
MAGOHB, CHCT1, SIKE1, PPP4R3A, ATXN10, CCAR1, MDM2, PMEPA1, ABHD4, HSPA4, ICA1L, RPL11, TIMM10B, ZNF618, EPDR1, ALG2, SCYL3, DHX33, PRRC2B, DENND1B, SPECC1L, FAM120A, FAF2, ABRAXAS2, RNF38,
DDX47, ST18, GAL3ST4, FUBP1, C2CD3, ZMPSTE24, CARD6, ZNF19, KRTAP2-3, KLLN, DDB2, TBC1D32, PLAA, EIF3J, TAFA5, SNRK, CLASP1, DCTN4, HNRNPR, CSTF2, URGCP, OCIAD1, ARCN1, MTMR7, TXLNB,
FOXP2, DRP2, PIGW, COQ10B, TTC27, UBN2, MTRF1L, TRIM46, RPRD1B, RNF4, PSMD5, DISP2, SAP30, GNL2, SNX2, KIF5C, ESCO2, HNRNPU, ZMAT2, ZNF587B, B4GALT5, VEZF1, CCDC183, FERRY3, SRL,
GMPS, SCN2A, DNAJC11, CENPS-CORT, PTAFR, AK9, PPM1D, LIAT1, ZBTB21, ATXN1, BAG5, SCN8A, GGPS1, INTS7, IFNB1, MFSD8, MMADHC, GOLGA6B, KRT222, EME1, DCAF1, SS18, SNRPA1, RIC8B, SERTAD4,
E2F7, NAPRT, NOP58, CGRRF1, SHLD3, AFTPH, DIP2C, EML6, CDC40, TRIO, CCDC66, NUP88, GUF1, VPS8, CAPN2, ZFR, MITD1, CLDN11, SCG3, RIOK2, RNF111, NCBP1, LCOR, MRPL1, GPATCH4,
PRKAR1A, CCT6A, ATG14, CYP3A5, IRF9, ZNF23, DNAJA1, RIMOC1, RMI1, DNAH1, ARHGAP30, C5orf34, FSAF1, KPNA3, SLC39A13-AS1, FASTKD2, SLC20A1, TENT5A, KCTD20, ZNF483, TPGS1, SMARCA2, PSMA2, OTUD4, CC2D1B,
LUZP1, BCL11B, PTPN2, C1orf198, CCDC15, ACTR8, SRPRA, RIMKLB, RRP15, GOLGA8A, DDX25, ITGA11, QRICH1, KANSL1, DDX52, KCNB1, KAT2A, ZNF184, FARSB, RNF115, QSER1, SARAF, TMEM87A, IL13RA2, PLEKHB2,
ZNF331, NBPF10, HIPK1, GPAM, SLC38A9, MIER3, ALG11, LSM3, PPP1R15A, VPS26A, COL12A1, EBAG9, POGLUT1, TTC17, SLF2, TECTA, SCG2, SLC35A5, ARL6IP1, ZNF585A, SCART1, TADA2A, PHAX, FRYL, DOCK2,
KDM2A, SYTL5, HNRNPH1, SNRPD2, GPD2, FHIP2A, STK32A, PGGT1B, DNAH6, ZBTB40, KIAA0232, NMNAT2, PEG10, ZC3H8, AQR, VPS50, DOCK9, NAE1, EFNA5, TDP2, TIGAR, MRPS31, IZUMO1R, UBAP1, NIPAL2,
RBM15, MECOM, CNOT10, PSMD11, TATDN2, SNW1, BCL9, NCOA1, TBX20, TIGD6, ZFHX2, CHPF2, VPS41, CSF1, CDK12, PTX3, XPO4, ARHGAP9, IFIT5, GOLGA8B, ZNF84, KRTAP19-1, PIGM, DOP1A, RUFY1,
NXF3, NDN, PSMC2, CERS3, ZNF549, DIXDC1, MAD2L1BP, MARCHF7, SLC49A4, ZNF197, MMP1, DGCR8, COL9A2, OBI1, GNPAT, TANC1, SEC61A2, PMS2, GNPNAT1, KDM4D, AK4, COIL, ATOSA, CEP295, MOCS2,
POTEI, PABIR1, COL1A1, LPP, BSN, SLC35B4, CHRNA10, ZNF766, EFR3A, AIMP2, CSE1L, FLRT2, GOLPH3, ITGAD, ZNF790, DCAF12, FCF1, ZNF765, SCARB2, ZC3H18, MSH6, ALKBH8, NLGN3, TXNL1, CASC3,
KIAA0408, CSPP1, NAA15, PPP1R8, DDIAS, ZNF827, NCR3LG1, SEC11A, FUNDC1, FZD6, CLIC4, LRRC3C, ZNF841, NHLH2, ZWINT, ZDHHC2, UPF3B, WDCP, EZH2, SOAT1, CLEC3B, MIA3, CTHRC1, PRKD2, ZNF28,
PRMT6, IFT74, SGO1, GASK1A, NOPCHAP1, CCBE1, TM9SF2, CHSY1, AP3M1, NUP43, SMN2, GVQW3, VCF2, MSLN, ZNF300, GCC1, PKP1, UBXN2B, TTR, YAF2, METTL16, ANKRD1, ATG4A, OCRL, ZNF814,
KMT2D, KIN, ZNF189, ZNF654, ALDH1A1, IFNAR1, PRSS23, KLHL9, AAGAB, TIMM17A, DUSP14, AP4S1, MGMT, NDUFAF8, EIF2S1, MAGT1, FLVCR2, WAC, TNRC6A, TMBIM4, UNC119B, CYB5D1, MCOLN3, ZSCAN25, ZNF638,
RBM34, IKZF5, RCOR3, APOLD1, PLAGL2, DMTF1, UEVLD, ITGAM, KRT19, CXorf58, TASOR2, ABHD18, RBM48, PPP4R2, THUMPD2, TCEAL9, CD58, VIRMA, OTOGL, PDE7A, DDHD1, SPRTN, FXR1, DDX3Y, ETNK1,
RNF145, TP53I3, OSTM1, CNOT9, GABPB2, TATDN1, FOXL2, FLVCR1, VMA12, SCAMP5, DNAJC7, CRADD, THG1L, VANGL1, RPF1, RAB8A, GFM1, TMEM67, ZW10, PRPF3, RAD51C, CREBBP, RAB14, NBPF1, KMT2C,
AMH, ZNF283, DUSP16, NCOR1, SRSF1, CHN1, OTX2, ZC3H12C, JADE3, PHKA1, LAMA4, RANBP3L, CCT2, BTBD9, WARS2, ARNT2, HMOX1, ERP44, NBPF11, SGCE, DHX9, ZRSR2, PLK2, DTWD2, ANKRD52,
QTRT2, BRIX1, MRPL32, LUC7L, TMEM128, CADPS, GORAB, ZNG1B, LMNB1, MRPS18C, RPP30, KMT2A, ZZEF1, ZC3H14, RICTOR, IMPG2, SFXN5, NGDN, SYP, ZNF525, TDRD7, PRRG3, IFNL1, SSR1, DGLUCY,
SNX3, CRNKL1, CEL, ZNF630, SARM1, C3orf38, SDE2, PNPLA4, TMEM64, THOC1, UTP11, ABCA1, KPNA1, TAF3, SGK1, SMIM10, TRMT6, HELZ, AGBL3, HCAR3, SLC25A44, NPIPB5, LTBR, MED10, SETD2,
RPL26L1, RFK, PDIK1L, LINC02268, RBM8A, A3GALT2, LIN52, ZNF287, PCYT1A, PPID, PPT1, ARHGEF11, CHURC1-FNTB, NFU1, LSM14A, STK31, ZNF551, DNAH8, PSPC1, RTCA, RPRD2, TMEM70, UBA3, SIN3B, TMEM127,
MECP2, STK36, GRHL3, MRPS10, LRIF1, ZNF239, MRTFB, NUP50, RCHY1, PRND, SLC16A9, UTP14A, NFAT5, TUBGCP3, WTAP, MBOAT1, N4BP1, IWS1, SOCS2, THBS1, THAP1, MCM9, P2RY2, CHCHD3, POGLUT3,
SRRM1, DDX17, HNRNPF, MMGT1, ARMC8, MAGEC2, NUP160, EXO5, EPS8L2, SLX4IP, CCR5AS, RNF149, BHLHA15, OTUD7B, ACIN1, FPGT, ISCA1, AZGP1, CFAP70, TANC2, ZNF117, SMG7, SCN3A, CAND1, NOXRED1,
USP24, CHRNE, USP47, YIPF5, OGA, UBQLN1, NUP155, PSMD6, TXLNG, ZNF367, EYA3, HSPA14, NKX2-4, COLEC11, ANGEL2, SLC49A3, SLC35G2, DENR, SLAIN1, CLOCK, PHLPP2, WDR48, KDM6A, C5, TUBGCP4,
MSI2, MAP2K4, NIFK, DHFR, KRCC1, COA7, MAST4, RBPJ, MRRF, COL1A2, PDS5B, TMEM169, TSNAX, SLC25A14, RERE, PTBP3, RAB9B, MSANTD2, PIAS1, COLQ, CUL1, RANBP6, HAUS2, PDE12, CFAP43,
ZC2HC1C, ASF1A, NUP37, WDFY3, PAFAH1B2, WHAMM, SLC15A4, CD274, PUM1, AGO3, SMIM10L1, SEC11C, AKAP13, IDNK, BRAF, CRIPTO, HSPBAP1, SLC60A2, TET3, HEATR1, SETD1B, ZNF211, CD44, ZNHIT6, KIF18B,
GLO1, RPS6KB1, ARTN, IDH3A, GNG13, TAS2R43, ACER1, MIX23, DIS3, GEMIN2, AK8, KRR1, ZNF777, TM4SF1, LCMT2, ABITRAM, EEF1AKMT2, ZNF610, ZNF134, PLAAT4, MRPL13, UBR2, SPMIP4, OSBPL9, DYNC1LI2,
C2CD2, CORT, LHX3, SKA3, RYR2, LMTK2, FAM241A, TAB2, AP1G1, FLACC1, FBXO22, PRPF38A

Gene set: GSE241622_1_v_0_ythdc2_human
group2 cell line h1975 wt vs group1 cell line h1975 ythdc2 knockout (RummaGEO, )
Study: GSE241622
Link: https://rummageo.com/term-search?q=GSE241622
